Sivelestat (sodium tetrahydrate)_SNU-1
Homo sapiens, Harmonizome dataset Tahoe Therapeutics Tahoe 100M Perturbation Atlas

Sivelestat (sodium tetrahydrate) perturbation in SNU-1 cell line (Tahoe Therapeutics)

Set type: drug perturbation
Association: gene-drug perturbation associations by differential expression of gene following drug perturbation
Measurement: gene expression by RNA-seq

Increased expression (100):
PDE4B RBMS3 B3GALT1 VCL CPED1 INPP4B HDAC9 SOX6 AHNAK NFAT5 FOXP1 NBEA ENOX1 TJP1 ZEB1 LPP PDGFC ADAM10 EGFR DLG1 BMP2K CRIM1 SSBP2 AGAP1 EFNA5
ZFAND3 EVI5 TGFBR3 CACNB4 NPAS2 CAMKMT NFIA GLI3 MSI2 DPYD IMMP2L FNDC3B HSPA5 MTHFD1L SAMD4A PARD3 CAMTA1 TTC28 RBM39 TCF12 ANKRD17 TAS2R14 PRELID2 TEAD1 PTPRG
SMYD3 ANKRD11 NT5C2 GLI2 TMEM65 PICALM UBR5 TCF7L2 PLEKHB2 WAC PDE4D SPATS2L VPS13B TBL1XR1 EEF1A1 MYOF TSC22D1 SCD SLC5A3 PYGB NBAS FNIP1 PUM2 EPS8 IGF1R
NF1 BIRC6 DIAPH3 YAP1 CYB5B SCAF8 GPHN CRPPA ITCH FLNB SLC1A3 EXOC6B CTBP2 SEMA3A PLXNA1 DENND1A APP NCEH1 CTNNA1 GNPDA1 FAT1 EIF4B SMCHD1 LOXL3 CNOT6L

Decreased expression (100):
GAPDH, PTMA, RPS6, RPL35A, RPS8, TPT1, RPS19, PKM, HSP90AA1, RPL37A, RPLP1, RPL12, RPL23, ACTG1, RPL11, TMSB10, S100A6, RPL19, RPS12, EIF1, PFN1, RPL36, RPL9, RPS3, RPS23,
B2M, RPS13, RPLP2, RPL31, MT2A, RPL34, FTL, RPL13A, RPL7A, RPL26, RPS25, RPLP0, ARL4C, PRDX2, RPL32, RACK1, S100A9, RPS17, RPL28, RPL5, RPS29, POTEF, RPS16, RPS14, ENO2,
SERPINB1, RPL17-C18orf32, PABPC1, RPL8, CITED2, RPL18, RPS11, RPS27, HSPB1, RPS27A, RPL7, S100A4, RPL27A, S100A10, RPS15, RPL36A, RPS5, RPS4X, IFI16, HMGA1, RPS10, NACA, NUCKS1, RPL35, IFITM3,
RPL30, VIM, RPS21, RPL27, EEF2, S100A11, RPL10A, RPL37, RPS24, RPS20, ATF4, COX4I1, PSMA7, HSPD1, RBM25, EIF4A1, PRRC2C, RPL15, PRDX1, UBA52, UQCRB, YWHAB, ATP5F1E, NAP1L1, PNISR
